# RS-102895

Organism: Homo sapiens
Source: Enrichr library LINCS L1000 Chem Pert Consensus Sigs
Set type: genes differentially expressed after treatment with a drug or compound
Resource: https://maayanlab.cloud/sigcom-lincs/#/Download

Up-regulated or higher (247):
ABAT, ABCC3, ACAT2, ACP6, ADAMTS5, ADH5, ADO, AGT, AHCYL1, AK2, AKR1C1, AKR1C2, AKR1C3, ALCAM, ALOX5, ANXA10, ANXA5, APMAP, ARGLU1, ASNS, ASPH, ATIC, ATP2B4, AZGP1, B4GAT1,
BBOF1, BCL2A1, BCL6, BDH2, BHLHE41, CBS, CCL20, CCNL2, CD1A, CD1B, CD1C, CD1E, CDC20, CDC42EP3, CDK5RAP3, CDKN2A, CEBPG, CENPX, CHAC1, CHEK2, CHI3L1, CHST2, CIB1, CLEC7A, CNN1,
CNPY3, COG2, COL9A3, COMMD3, CTSE, CX3CR1, CXCL3, CXCL5, CXCL8, CYBC1, CYBRD1, CYP2J2, CYP3A5, DCBLD2, DCLRE1C, DCXR, DHRS2, DNAJC10, DSP, DUSP22, E2F2, ECI2, EGR2, EGR3, ENO2,
ETNPPL, FBP1, FERMT1, FEZ1, FEZ2, FGF1, FGGY, FHL1, FUT9, G0S2, GALNT3, GCHFR, GCLM, GDF15, GKN1, GMDS, GPI, GPM6B, GPX2, GREM1, GSTT1, GTF3A, HAT1, HBB, HSPB7,
ID4, IFI6, IFNGR2, IFRD2, IL1RN, INHBA, INHBB, ITGB4, KCNJ15, KCNJ16, KCNK12, KCNN4, KCTD12, KRT7, LAGE3, LAMB3, LAMC2, LOXL2, LTBP3, LTF, LY75, LYPLA1, LYZ, MAP1A, METTL5,
MFAP3L, MIPEP, MLPH, MMP12, MMP7, MTMR11, MUC5AC, MX2, MXI1, MYBPC1, N4BP2L2, NEBL, NFE2, NMB, NMI, NQO1, NR4A2, NTRK2, NUP85, OXTR, P4HA1, PAK1, PCK2, PDE4DIP, PEBP1,
PFKFB3, PFKP, PGAM1, PHF11, PIGK, PIP, PITPNC1, PKM, PLAU, PLPP3, PMS1, PNMA2, POLR2I, POSTN, PPARG, PPOX, PPP1R3C, PRKCA, PRKRA, PROM1, PRPSAP1, PRR7, PSAP, PSMB8, PSMB9,
PTER, PXMP2, PYGB, RAB13, RAB4A, RAMP1, RNF128, RPA3, RPP38, RRAS2, RUNX1, SACS, SCRG1, SDC4, SEPHS1, SERPINA1, SERPINB6, SERPINE2, SGCB, SH3TC1, SLC14A1, SLC25A37, SLC2A1, SLC30A1, SLC38A1,
SLC39A14, SLC4A4, SLC5A6, SLC7A11, SORD, SOX9, SPHK1, SPINK1, STC2, SULF1, TCN1, TF, TFF1, TFF2, TFF3, TGFBI, TGIF1, THAP12, THBS2, THBS3, THOC1, THYN1, TLR4, TMEM47, TNFRSF10B,
TNFRSF11B, TOB1, TOM1L1, TPBG, TRAPPC3, TRIM8, TSPAN5, TSPAN8, UROD, UTP14A, VCAN, VDR, VEGFA, VEGFC, VIM, VOPP1, WDR19, WNT5A, WSB2, ZBTB18, ZFP36L1, ZNF32

Down-regulated or lower (249):
ABCC4, ABCC5, ACSM3, ACTN4, ADAMDEC1, ADGRF5, ADGRG2, ADGRL2, AEBP1, AMD1, ANK3, APOC1, APOD, AQP3, ARHGAP17, ARHGAP29, ARHGDIB, ASAP2, ATF7IP, ATP1B3, ATP6V1G1, BRD4, C1QA, C1QB, C1S,
C7, CA4, CAB39, CACNA2D2, CASP10, CAV1, CAV2, CCDC86, CCL19, CCL21, CCL5, CD163, CD320, CD38, CD69, CD93, CDH5, CDK19, CELF2, CFD, CIAO3, CITED1, CLIC5, CNOT4, COCH,
COL4A5, CPM, CRISP3, CRK, CSF2RB, CTSW, CUX1, CXCL13, CXCL9, CYCS, CYP4B1, CYP51A1, CYTIP, DEFB1, DEGS1, DEPP1, DEPTOR, DHCR24, DLD, DNASE1L3, DSC2, DTL, DUSP5, ECPAS, EFEMP1,
EGFL6, EGFL7, EIF5A, ENG, EPB41L3, ERG, ESR1, ETS2, FBLN5, FBXO11, FGF13, FNBP1, FOLR1, GIMAP5, GMFG, GNA11, GNPTAB, GUCY1A1, GZMA, HCLS1, HECA, HLA-DQA1, HOXC6, HPSE, HSPB8,
IARS2, IGF2BP3, IGFBP2, IKZF1, IL18, IL7R, INSR, ISG20, ITGA8, JAG1, JAG2, JCHAIN, JUP, KANK2, KCNJ2, KDR, KIF14, KLK10, KLK8, KRT13, KRT14, LAMA4, LAMB1, LAMP3, LAMP5,
LAPTM4B, LAPTM5, LGR4, MALL, MAOB, MAP7, MARCKS, MCOLN1, MEST, MFNG, MLLT11, MS4A4A, MTUS1, NCOA2, NDNF, NELL2, NID2, NR2F1, NR2F2, NR4A1, NRN1, NUP50, NVL, NXN, OPN3,
PAFAH1B1, PBK, PCSK5, PDGFD, PDZD2, PEG10, PERP, PLAC8, PLCB3, PLS3, PLXNA2, PLXNC1, PON3, POU2AF1, PPP2R5E, PRF1, PRKAR2B, PRPF4, PRPF8, PTCH1, PTGDS, PTP4A3, PUF60, RAB8A, RAP1B,
RAPGEF2, RAPGEF5, RBM15B, RBM3, RBM34, RETREG1, RHCG, RNASE1, RNF167, RREB1, RRM2, S100A7, SASH1, SCNN1A, SEMA4D, SERPINB9, SERPING1, SF1, SFTPD, SHROOM2, SHTN1, SLC24A3, SLC26A2, SLC27A3, SLCO2B1,
SLIT2, SLPI, SPARCL1, SPINK5, SPRED2, SPTBN1, SPTSSA, SRC, ST6GALNAC5, STK10, STK26, STOM, TARP, TAX1BP3, TBC1D9, TCEAL9, TCTA, TDO2, TEK, TENT5A, TFAP2C, TFPI, TGM2, THBD, THSD7A,
TIE1, TLK2, TMEM100, TMEM255A, TMSB15A, TNFRSF17, TNFSF10, TPD52, TPM4, TRA2A, TRIM24, TSPAN13, TSPYL5, TUBB6, UBAP2, VAMP8, VCL, VPS28, VWF, WT1, WWTR1, YY1AP1, ZNF394, ZZEF1
